Gene list: A549 KI16425 1ΜM 24H
Species: Homo sapiens
Database: Enrichr library Sciplex Drug Perturbation Signatures 2025
Set type: genes differentially expressed after treatment with a drug or compound
Resource: https://jaspar.elixir.no/

Up-regulated or higher (499):
AAK1, AAR2, ABCC1, ACACA, ACLY, ACTN1, ACTN4, ADCY8, ADNP, AGFG1, AGPS, AHCTF1, AK1, AK8, AKAP12, AKR1B10, AKR1C1, AKR1C2, AKR1C3, ALDH1A1, ALDH3A1, ALMS1, ANKRD11, ANKRD26, ANKRD50,
ANXA1, ANXA2, ANXA7, AP2B1, AREG, ARF1, ARHGAP11A, ARHGAP11B, ARHGEF3, ARID1A, ARPP19, ASCC3, ASH2L, ATE1, ATG5, ATG7, ATL2, ATM, ATP2A2, ATP8B1, ATXN7L1, ATXN7L3B, AZIN1, B4GALT5, BAZ1A,
BCL11B, BCLAF1, BMPR1A, BRCA1, BRD1, BRI3BP, BSG, BUB1, CAMK1D, CAMK2G, CAPZB, CASK, CASTOR2, CAVIN1, CBX5, CCDC88A, CCT4, CDC27, CDC73, CELF1, CELSR1, CENPB, CENPF, CENPK, CENPP,
CENPV, CEP112, CEP350, CHAF1A, CHD1, CHD4, CHD9, CKAP5, CLASP2, CLIP1, CLPTM1, CLSPN, CLTC, CMSS1, CMTR1, CNN2, CNOT1, COA1, COL4A4, CORO1B, CPT1A, CREM, CRIM1, CSPP1, CUEDC1,
CYB561, CYBA, DBF4B, DCLK2, DDB2, DDI2, DDX10, DENND1A, DHDDS, DIAPH1, DIAPH2, DIAPH3, DIDO1, DIXDC1, DLGAP3, DNAJC24, DNAJC5, DNAJC7, DOCK7, DTD1, DTNB, DYNLRB1, ECT2, EEF2, EFTUD2,
EIF3J, EIF4G1, EIF5AL1, ELMO1, EMC1, EMP2, ENO1, ENY2, EP400, EPN2, EPS15L1, ESCO1, ETFB, EXOC4, EXOC6B, EZH1, FAF1, FANCI, FANCM, FARSB, FASN, FBXO17, FER, FIGN, FILIP1,
FLNB, FOXK1, FTL, G6PC3, GAPDH, GCLC, GCLM, GGA3, GIGYF2, GJD3, GLG1, GNB1, GNPDA1, GOLM2, GON4L, GPAA1, GPATCH1, GPATCH4, GPC1, GPC6, GRAMD1A, GSPT1, GSR, GSTCD, GSTP1,
GTF3C1, GTSE1, H1-3, H3-3B, HADHA, HAVCR1, HDAC4, HEATR1, HECTD1, HECTD4, HECW1, HELLS, HIBADH, HIPK2, HMGA1, HMMR, HNRNPLL, HNRNPU, HNRNPUL1, HSP90AB1, HUWE1, IGF1R, IGSF1, IGSF11, INVS,
ITCH, ITPK1, JPT1, KATNA1, KIAA0586, KIF11, KIF18B, KIF1B, KIF20B, KIF21A, KIF3B, KIF5B, KPNB1, KRT18, KRT19, KRT7, KRT81, LARP1, LASP1, LCMT1, LDAH, LDHA, LDLRAD3, LHFPL2, LMAN2,
LRCH3, LRR1, MAML3, MAP2K1, MAP3K13, MAP3K20, MAP4, MAP4K5, MAPKAP1, MASTL, MBD5, MCM4, MCM6, MCM8, MCMBP, MDN1, MED13, MED13L, MESD, METTL15, MGST1, MIA2, MIA3, MICAL3, MKI67,
MLLT3, MPHOSPH9, MRPS11, MRPS18B, MRPS34, MRPS35, MRPS5, MRPS9, MRTFA, MTCL2, MTDH, MTUS1, MUSK, MYL6, MYO10, MYO19, MYO5A, NAA15, NACC2, NCAPD2, NCAPG2, NCOA3, NDC1, NDUFA10, NDUFS6,
NEBL, NEIL3, NEK9, NETO2, NFATC2IP, NFIA, NHP2, NINL, NLGN4Y, NMT1, NOL10, NOLC1, NPEPPS, NRIP1, NSD1, NSD2, NSRP1, NTRK3, NUMA1, NUP107, ORC5, PA2G4, PACSIN2, PAFAH1B2, PAK4,
PALLD, PARPBP, PAWR, PAXIP1, PBX3, PCDH9, PCM1, PCSK5, PDCD11, PDE1C, PDE4B, PDE4D, PDE7B, PFN1, PHACTR4, PIBF1, PKM, PKP4, PLCH1, PLEC, PLEKHA6, PNN, POGZ, POLA1, POLE,
POLK, POLR2E, POLR2L, POU2F1, PPIB, PPM1D, PPP2R2C, PPP4R2, PPP6R3, PRC1, PRKCE, PRKD2, PRKDC, PRMT3, PRPF40A, PRR11, PRRC2B, PTBP2, PTBP3, PTCD3, PTGR1, PTK2, PTP4A2, PTPN9, PTRH2,
PUF60, PUM3, PUS7, PYGB, QSER1, RAD21, RAPGEF2, RARS1, RBFOX2, RBL1, RBM3, RBM47, RBM5, RC3H1, RCOR3, REEP3, RFX3, RHOC, RNF103-CHMP3, RNF121, RNF213, RNF43, RNFT2, RORA, RPL31,
RPL32, RPN2, RPS19, RPS4X, RPS6KB1, RPS6KC1, RPTOR, RRBP1, RSL1D1, RTN4, RUVBL2, S100A6, S100PBP, SCAF8, SECISBP2, SENP5, SEPTIN7, SERPINE1, SET, SETBP1, SETD2, SETD5, SFT2D2, SH2D4A, SH3PXD2A,
SIK3, SIN3A, SKA2, SKIC3, SLC25A17, SLC39A11, SLC4A2, SLC7A11, SLIT3, SLX4IP, SMAGP, SMAP1, SMARCA4, SMC4, SMG1, SMYD3, SNRPB, SOS2, SPATS2, SPHK2, SPICE1, SPTBN1, SRGAP2, SRPK1, SRPK2,
SRSF7, SSH2, ST7L, STAG2, STRN, STX8, SUMO1, SUPT3H, SUPT5H, SYNM, TAF15, TAF3, TAGLN2, TANC1, TANGO6, TARBP1, TBL1X, TET3, TGFB2, TIMELESS, TIMM50, TK1, TKT, TM9SF2, TMEM120B,
TMEM181, TMEM245, TMOD3, TNPO1, TOMM40, TOP2A, TP53, TRAPPC9, TRNT1, TTC17, TTC28, TUBA1C, TUBB, UBE2O, UCHL1, UCK2, UGDH, UNKL, USP13, USP33, USP47, USP8, VANGL1, VCAN, VCL,
VCP, VIM, VKORC1L1, VPS13A, VPS13D, VPS45, WASHC5, WDHD1, WDR43, WDR62, WEE1, XPO1, XPO4, XRCC5, YBX1, YWHAB, ZC3H18, ZDHHC5, ZFHX3, ZFYVE16, ZNF133, ZNF292, ZNF367, ZYG11B

Down-regulated or lower (500):
KMT2A, TTL, RBM6, MORF4L2, RAPH1, TNS3, NUP98, MBOAT7, KDM7A, USP36, PTMS, LPGAT1, RHPN2, TCEA1, PAPPA, BIRC6, CEMIP2, PTP4A1, CENATAC, NFX1, CEACAM6, RBM23, PLD3, TRPM7, GOLPH3L,
PCYOX1, ANK3, DNMT3A, BTAF1, ZBTB20, ERC2, DCAF1, FRMD8, MON2, SRFBP1, KYNU, SPTLC2, TXNRD1, ARHGAP12, ZBTB35, RIOK3, CD2AP, DOCK5, SMAD2, ERC1, ARHGAP26, RNF115, ABCC2, UBE2L3, SYAP1,
ITGB4, STK24, PPP6R2, PKN1, MAP3K14, BAIAP2L1, LGR4, NPM1, METTL16, SERPINB1, PAPSS2, ACBD3, RACK1, KANSL2, PDE3A, TNRC18, TMEM123, MSI2, ANAPC7, FMN1, TFPI, RPS6, TPM1, DSG2, WSB1,
TANC2, ENSA, ABCC4, PGRMC2, RNASEK, ZBTB7A, CLDN2, NPAS2, RBPMS, TNS4, ZNF644, ITGB5, ARHGEF28, NR1D2, PTPN12, EIF3I, TNRC6B, PPT1, FBXW11, BAZ2B, SYNCRIP, EIF2AK2, RASSF8, ATXN1, TLK2,
TGOLN2, WWTR1, CAPN2, FAM107B, OSBP, RPH3AL, NRG1, MEGF8, TRERF1, FCGBP, PRICKLE2, RAB11FIP1, PTPRM, MYO1E, EPB41L1, RNF145, KRT8, ZCCHC7, SFTPA2, LIPH, SLC38A1, RPL15, YY1, SLC35D2, NECTIN2,
ANXA4, ZNF106, EZR, WDR59, HM13, THSD7A, ELF3, GOLGA4, NTN4, ATRN, PTGS2, TOB1, VPS54, MYO1D, RPL6, PBX1, TBC1D8, PDE10A, PTPRF, SLC39A14, CPPED1, MTCL1, TPM4, PDIA4, ACSL3,
PUM2, RICTOR, EPB41, SQSTM1, DSPP, SKIL, RPLP1, FRMD3, POC1B, CEACAM1, OSBPL9, TMBIM6, MBTPS2, ATP9A, IPO9, ABCC3, ITFG2, GPRC5A, OPHN1, SHANK2, TMED4, ITGB1, RABAC1, CTBP2, ERRFI1,
PABPC1, BRWD1, IP6K2, C5, ST6GAL2, ASPHD1, VPS8, ADGRL2, PLEKHA7, ATP6V1D, RAP1B, SCN9A, CAMKMT, IGF2BP2, ABHD3, FSTL4, DUSP5, PDLIM5, RAD51B, IRS2, YWHAQ, LSM12, UNK, CKAP4, MTX2,
PSME3, DENND4A, TM4SF1, ARHGAP32, ARID1B, TGFBR3, PHF21A, RPS3, SIPA1L3, MRPS27, CTSD, AMIGO2, PCED1B, DHCR7, MACF1, QKI, GDA, SEZ6L2, GOLM1, PCDHB16, SYT1, CANX, TACC2, CMAS, BLVRB,
POLR2A, BBX, KATNIP, MUC5AC, EVA1C, JUP, CYFIP1, GTF2IRD2B, HDAC8, PLPP1, CALU, SMURF1, ANKRD28, POLR3A, NIPBL, ROCK2, FAT1, NUCKS1, FHIT, BCAS3, EIF4G2, NBEAL1, ROBO1, APP, PLD5,
PMEPA1, LARS1, FOXP1, NAP1L4, NQO1, NR6A1, ANAPC10, COP1, LIMS1, CUX1, MPG, NFAT5, DAG1, FLVCR1, APTX, PLPP3, ZKSCAN1, TTC3, THOC2, SCARB1, MUC5B, MPHOSPH10, LRMDA, CCNI, CACNA1D,
EIF3A, BEND7, RAB7A, IDE, IGFBP4, NEB, CLINT1, FN1, GALNT15, PHC3, NBEA, CA12, DENND5B, SLC25A2, ADD3, GULP1, SLC16A4, DRC8, EIF4A1, ZNF652, ERICH1, SEPTIN6, MAP4K3, PON2, FNDC3B,
TMED10, TM4SF4, FOCAD, SEPTIN9, SLC30A6, DGKD, SBF2, OCIAD1, AVL9, LONP2, RALA, KLF5, SENP6, RARRES1, HIP1, RPS16, HDLBP, CORO1C, HS2ST1, KDM4C, PLA2G4A, SF3B1, FAM114A1, UPF3B, BICC1,
JMJD1C, RPL12, ZC3H14, CDC42BPA, LGALS3BP, RNF34, ACIN1, SEC13, RERE, RPS9, ALPK2, RPL10A, AGO2, TAOK3, TMC5, MYDGF, ARIH1, FNBP1, FCHO2, GPCPD1, CAPZA2, RPS5, SLC39A9, KDM2A, CD44,
PLS3, EPS8, LRRC23, GRAMD1B, RPL28, MACROD2, PIAS1, IREB2, FAM13A, ATG4B, DGKH, ASH1L, PRKCA, NCOA7, ACTR3, GLS2, RPS18, CSDE1, CBFB, NUMB, SNRPD2, CERS6, ATOSA, TANK, PPARG,
VMP1, CD320, RPS27, LMBR1, IBTK, TMEM230, NBAS, SESTD1, DHRS3, RPL4, LTBR, CLIP2, ABHD2, CYB5B, ATP13A3, SFPQ, RNF216, KLHL5, WWOX, MYLK, ATXN2, NRP1, ATP2C1, RHOA, SYNE2,
NDUFS1, ITSN1, NR4A1, VSIG10, CAPNS1, CRK, LRBA, PDE8A, HNRNPC, CEP126, CDK19, CPLANE1, SLC9A7, KANK1, ZSCAN5A, NR4A2, HELZ, LPP, RABGAP1L, RPL35, PRKACB, KIFC3, ASAP1, SMARCA1, DOP1B,
PARD3B, ZNF518A, MDM2, MLPH, ITGA2, TMEM87B, THSD4, SLC41A2, KCNT2, NR3C1, CNTN1, CPEB4, ATP5MC2, HGD, UBC, YTHDF3, CCND1, SYBU, UTRN, RALGAPA2, PTPRK, PPP3CA, HBP1, NAA25, ARF4,
MAU2, PIKFYVE, DSCAML1, RCOR1, KLF3, HSPD1, MORF4L1, ERCC6L2, MYO9A, SREBF2, RBFOX3, AFAP1, SLC12A2, ITGA3, BPTF, ARL15, ASPH, ETV4, TCF7L2, SPAG1, TARS1, MEF2A, MAPK8, TM4SF20, VPS41,
SND1, SPAG9, ATP1B1, EGLN1, PRAG1, CST3, RPL13A, EPS15, STXBP5, NCOA2, CNTNAP3B, EHBP1, ALDH3A2, OGA, PYGO1, KAT6B, SPIDR, SNAP25, ZER1, BMPR1B, OPTN, SLC2A3, SLC20A1, HIF1A, RRAS2
